Organism: Homo sapiens
Source: Enrichr library L1000 Kinase and GPCR Perturbations
Set type: genes differentially expressed after knockdown, knockout, mutation or overexpression of the named gene
Resource: https://clue.io/

Up-regulated or higher (300):
AAGAB, AAK1, ACR, ACRV1, ACTR5, ADAMTS6, ADCY6, ADGRG6, AGPAT3, AHCTF1, AKT2, ANAPC2, AP3B1, ARHGEF15, ARHGEF38, ATP4A, ATP5F1C, ATXN8OS, AXIN1, B9D2, BAG1, BCOR, BICD2, BMP3, C1orf116,
C22orf31, CA11, CAMK1D, CBFA2T3, CBY1, CCDC170, CD244, CDADC1, CDH4, CDON, CEACAM4, CEP290, CEP63, CEP68, CHD7, CHRNE, CLEC11A, CNNM2, COLEC12, CRHR2, CRY2, CUEDC1, CUL7, DACH1, DCAF16,
DCAF4, DDX42, DDX43, DET1, DHODH, DIS3, DNAJC15, DNAJC4, DOC2A, DRC3, DYNC2I1, EBLN2, ECE1, EIF3A, ENGASE, EPS15L1, ETV3, EXOG, FAM124B, FBP2, FBXL12, FCF1, FDXR, FN3K, FNDC8,
FOXN2, FYCO1, FZD10, GDF11, GFM1, GGTLC2, GIT2, GON4L, GOSR1, GP6, GPATCH1, GPR135, GPR3, GPX5, GREB1, GRIA1, GTF3C5, HDC, HHIPL2, HPCAL4, HPS6, HSPA12A, HYDIN, IDH3B, IFNA14,
IFT38, IKBKB, IL21, INPP5D, INTS3, IQCK, IRF3, IRF4, IVD, JAK2, JHY, KCNA1, KCNAB1, KCNC1, KCNJ14, KCNQ3, KDM4A, KDSR, KHDC4, KLHDC8A, KLHL18, KLHL28, KLHL35, KRT33A, KRT75,
LATS1, LCOR, LHCGR, LILRA5, LOC100131825, LOC157627, LOXL3, LRIG2, LRP1B, LRRC8B, LRRK1, LYPLA2, MAGI2, MAP7D3, MAPKAPK5-AS1, MASP2, MAX, MBD1, MCL1, MCPH1, MED28, METTL8, MFAP5, MGAT5, MGC2752,
MGC2889, MID1, MLPH, MLST8, MPP2, MRM3, MRNIP, MRPL46, MYC, MYL4, MYO9B, NAIP, NBR2, NDUFS7, NFKBIE, NFYA, NOL9, NRXN3, NSUN6, NSUN7, OPN1SW, OR12D3, OR1E1, OR2S2, OXLD1,
P2RX5, PA2G4, PACC1, PAX1, PEX5L, PGLYRP4, PGPEP1, PGS1, PHEX, PLA2G10, PLSCR2, PPP4R4, PRDM14, PRKCE, PRO2964, PRRG3, PSG6, PTMA, PUM1, PYGM, RAD52, RAD54L2, RAPSN, RBPMS, RCL1,
RCVRN, RFC1, RGS12, RHOH, RIBC2, RIMBP2, RIMS2, RIOK2, RPL37, RPL7A, RPS24, RPS4X, RRBP1, RRP7A, RUSC2, RUVBL2, RXFP3, SAG, SARS2, SCAP, SEMA4F, SERPINA1, SETD4, SEZ6L, SHH,
SIGLEC5, SLC12A4, SLC13A4, SLC25A10, SLC2A4, SLC66A2, SLC66A3, SLC67A1-AS, SNAPC4, SNRPA, SNW1, SOHLH2, SPMAP2, SPRY4, SSTR1, SSX7, SUGP1, SUPT5H, SYN3, SYNM, TAF12, TAL1, TAS2R16, TBL3, TBX5,
TCEAL4, TCP11, TF, TIMM50, TMEM39B, TMEM8B, TNFRSF25, TNFRSF8, TNNI3K, TOB2, TOPORS, TPSAB1, TRAF3, TRAP1, TRHR, TTLL1, TTLL5, TUT7, UBE3A, ULK4, UPF1, UPF3A, VAV2, VOPP1, VPS50,
VPS53, WARS2, WDCP, XCR1, ZBTB40, ZDHHC17, ZEB1, ZKSCAN5, ZKSCAN8, ZNF137P, ZNF202, ZNF217, ZNF3, ZNF480, ZNF550, ZNF573, ZNF589, ZNF667, ZNF669, ZNF696, ZNF79, ZNF839, ZNF84, ZSCAN32, ZSWIM1

Down-regulated or lower (300):
ABCB6, ABCG4, ACADVL, ACAT2, ACTR1A, ADCYAP1R1, ADGRE2, ADSS2, AGFG2, AHCYL1, ALKBH4, ANK1, APOBEC1, APPBP2, ARAP1, ARHGEF17, ARID4B, ARL8B, ASPM, ASTN1, ATXN7L1, AVP, BCL2, BCL7B, BET1,
BIN2, BLK, BLTP3B, BPNT2, BTD, BTN3A1, C1QB, CACNA1E, CALCB, CAMTA2, CARD10, CCDC28B, CCDC59, CCND3, CCT5, CDC5L, CDK13, CDKN2B, CDR2L, CEBPA, CENPB, CEPT1, CFAP70, CHMP1A, CHMP5,
CLASP1, CLDN10, CLIC1, CLOCK, CLSTN1, CMPK1, COA3, COG2, COL14A1, COLGALT1, CRBN, CRIPT, CRISPLD2, CTSL, CUL3, CUL5, CYCS, CYP3A4, CYREN, CYTH4, DAZAP2, DCAKD, DCTPP1, DEGS1, DENND3,
DGCR5, DNAJB2, DNAJC9, DNM1, DSCC1, DSTYK, DUS4L, DYNC1LI1, E2F1, EDEM3, EEF1A1, ELOVL1, EMD, ENTPD2, EPB41L5, ERLIN2, ESPL1, ESRP2, FAM149B1, FAM168A, FLT3LG, FOLR2, FRMPD1, FRS2, FZR1,
GATAD1, GIPC1, GLI1, GLMN, GLP2R, GMEB1, GMIP, GNA11, GOLGA2P5, GOLT1B, GPER1, GPR25, GRK6, GSTM2, H1-1, HEATR3, HERC3, HIF1A, HLA-E, HOXC5, IPO7, IPO9, IQCB1, ITGB5, JMJD6,
KCNA4, KCNC2, KCNIP2, KCNJ9, KDM8, KEL, KIF22, KIR3DL1, KIT, KLF12, KLHL7, KLRD1, KLRK1, KMO, KMT2D, KSR1, KYAT3, LFNG, LHX3, LOC100128640, LOC100129648, LRP10, LRRFIP2, LYN, LYSET,
LZTS1, MACROH2A2, MAFK, MAP2K4, MBD2, MCOLN1, MED14, MELTF, MGST2, MINAR1, MINDY1, MIR622, MKLN1, MRC2, MRM1, MTERF1, MTHFR, MTNR1B, MTUS1, MUS81, MVK, MYO1F, NCAPD3, NDRG4, NKIRAS2,
NKX6-1, NOL6, NR1H3, NRF1, NUP188, OGG1, OR12D2, OR1F2P, OSBPL10, P2RX7, PADI3, PARPBP, PGRMC1, PHF1, PHKG2, PHTF2, PIDD1, PIGC, PIGK, PIK3CA, PIMREG, PITPNA, PLEKHA8P1, PNPLA2, POLR2K,
PPARD, PPARG, PPIA, PPP1R17, PPP5C, PREB, PRRX1, PTGES2, RAB8A, RALGDS, RASSF7, RBP3, RCE1, RECK, REEP5, RFC2, RFPL2, RFXAP, RMND5B, RNASEH2B, RNF111, RNH1, ROM1, RPL23AP53, RPN1,
RPS6KA3, RPS6KB1, RRAGC, RUNX2, S100A13, SBNO2, SCN1B, SDHB, SDK2, SENP5, SIGLEC8, SLC11A1, SLC18A3, SLC25A14, SLC35B1, SLC35F6, SLC8B1, SLCO2B1, SMG7, SMPD1, SNRNP35, SNRPD3, SP100, SPTBN2, SPTBN4,
SRPRA, SSH3, STUB1, STX11, STYXL1, SUPT7L, SUZ12, TAP2, TBC1D5, TBKBP1, TCF3, TCTN3, TEDAR, TGFB1, THAP3, TIMCC, TIMM10B, TM9SF2, TM9SF3, TMCO1, TMED9, TMEM106C, TMEM214, TMEM41B, TMEM50A,
TNFRSF11B, TNFSF9, TOM1, TOP3A, TP53TG5, TPGS2, TPI1, TRBC2, TUBD1, TVP23B, TXNDC9, UBE2A, UBFD1, USP24, UTP3, VPS13D, VPS4A, VPS54, VTI1B, WAPL, WAS, WRAP73, ZNF646, ZSWIM8, ZZEF1

Set: TAAR8 knockdown 96h A375
